Gene list: BRD-K19220233_JNK-9L_SKBR3_24_h_1.11_um
Species: Homo sapiens
Database: Harmonizome dataset LINCS L1000 CMAP Signatures of Differentially Expressed Genes for Small Molecules
Set type: small molecule perturbation
Association: gene-small molecule associations by differential expression of gene following small molecule perturbation
Measurement: gene expression by L1000 assay

Increased expression (75):
- MAN2B1 (mannosidase alpha class 2B member 1)
- RNF11 (ring finger protein 11)
- SAT1 (spermidine/spermine N1-acetyltransferase 1)
- ITGAM (integrin subunit alpha M)
- SERPINB4 (serpin family B member 4)
- AK4 (adenylate kinase 4)
- COL15A1 (collagen type XV alpha 1 chain)
- FASTKD5 (FASTK mitochondrial RNA regulator 5)
- GDE1 (glycerophosphodiester phosphodiesterase 1)
- ZBTB18 (zinc finger and BTB domain containing 18)
- ARPP19 (cAMP regulated phosphoprotein 19)
- TCEAL4 (transcription elongation factor A like 4)
- CIAPIN1 (cytokine induced apoptosis inhibitor 1)
- CRISP3 (cysteine rich secretory protein 3)
- LMO4 (LIM domain only 4)
- COL2A1 (collagen type II alpha 1 chain)
- AKAP17A (A-kinase anchoring protein 17A)
- HCAR3 (hydroxycarboxylic acid receptor 3)
- ARMCX6 (armadillo repeat containing X-linked 6)
- RSL1D1 (ribosomal L1 domain containing 1)
- NBPF10 (NBPF member 10)
- HSPA6 (heat shock protein family A (Hsp70) member 6)
- TUG1 (taurine up-regulated 1)
- NXN (nucleoredoxin)
- CHERP (calcium homeostasis endoplasmic reticulum protein)
- MYCL (MYCL proto-oncogene, bHLH transcription factor)
- GPM6B (glycoprotein M6B)
- TCF7L2 (transcription factor 7 like 2)
- PIK3R4 (phosphoinositide-3-kinase regulatory subunit 4)
- PARM1 (prostate androgen-regulated mucin-like protein 1)
- TNFAIP8 (TNF alpha induced protein 8)
- CDKN1B (cyclin dependent kinase inhibitor 1B)
- MICAL2 (microtubule associated monooxygenase, calponin and LIM domain containing 2)
- UQCRH (ubiquinol-cytochrome c reductase hinge protein)
- H2BC5 (H2B clustered histone 5)
- CSNK1D (casein kinase 1 delta)
- WIPI1 (WD repeat domain, phosphoinositide interacting 1)
- AGT (angiotensinogen)
- RIOK3 (RIO kinase 3)
- CCL8 (C-C motif chemokine ligand 8)
- BEX4 (brain expressed X-linked 4)
- CALB1 (calbindin 1)
- RCHY1 (ring finger and CHY zinc finger domain containing 1)
- H2BC8 (H2B clustered histone 8)
- SCG5 (secretogranin V)
- FOLR1 (folate receptor alpha)
- CRK (CRK proto-oncogene, adaptor protein)
- MICB (MHC class I polypeptide-related sequence B)
- GATM (glycine amidinotransferase)
- ARFIP2 (ARF interacting protein 2)
- XPO7 (exportin 7)
- CXCL6 (C-X-C motif chemokine ligand 6)
- KCTD12 (potassium channel tetramerization domain containing 12)
- TIMM22 (translocase of inner mitochondrial membrane 22)
- MIEF1 (mitochondrial elongation factor 1)
- MAPK1 (mitogen-activated protein kinase 1)
- NACC2 (NACC family member 2)
- GDF15 (growth differentiation factor 15)
- WAC (WW domain containing adaptor with coiled-coil)
- ATP6V0D1 (ATPase H+ transporting V0 subunit d1)
- PRPF4 (pre-mRNA splicing tri-snRNP complex factor PRPF4)
- ABAT (4-aminobutyrate aminotransferase)
- TSPAN3 (tetraspanin 3)
- CTSG (cathepsin G)
- S100A12 (S100 calcium binding protein A12)
- YTHDF1 (YTH N6-methyladenosine RNA binding protein F1)
- SEPHS2 (selenophosphate synthetase 2)
- SLC7A7 (solute carrier family 7 member 7)
- COG2 (component of oligomeric golgi complex 2)
- H2AC6 (H2A clustered histone 6)
- SRSF11 (serine and arginine rich splicing factor 11)
- 1060P11.3
- CXCL8 (C-X-C motif chemokine ligand 8)
- HMOX1 (heme oxygenase 1)
- LGALS2 (galectin 2)

Decreased expression (133):
ABLIM1 ACAT2 ADAM10 ADGRG1 ADI1 ADIRF AKAP7 ALCAM ALDH3A1 AMIGO2 ANXA4 ANXA7 AQP3 AZGP1 BEX1 BLMH CASC3 CD36 CD58 CDC25B CEACAM6 CFD CHMP4A CLU CMAHP
COL5A2 CRIP1 CSRP1 CXADR CYP3A5 DEGS1 DENND2D DEPP1 DKK3 DMAC2L DNAJC15 DSP DUT E2F2 ECD EDNRB EGFR EMP1 EPCAM ETS2 FKBP11 FXYD3 GABRE GCHFR GLRX
GPX2 GSTA4 HACD3 HNRNPH3 HSPB1 ID2 IFRD2 IL1R1 IL7R INHBA INTS3 ITM2A ITPR2 JCHAIN JUP KCNMA1 KLF9 KRT15 KRT18 KRT5 KRT8 LXN LYPD3 MAFF MAP3K5
MEIS2 MUC5B MX1 MYC NCAPD3 NELL2 NET1 PAFAH1B3 PLCB4 PLN PPP1R3C PPP2R1B PSIP1 PSMG1 PTS RALB RARRES1 RETREG1 RGS1 RGS13 RGS4 RGS5 RIN2 ROBO1 RPA3
SCARB1 SCGB2A1 SCGB2A2 SERPING1 SFN SGK1 SLC11A2 SLC1A1 SLC25A13 SLC35A1 SLC39A8 SLC7A5 SRSF6 STMN1 SYBU TACC2 TFF1 THYN1 TIMM8B TMEM14A TMEM255A TMEM50A TPM2 TRIM29 TSPAN13
TSPAN8 TUBA1A TWF2 TXN UAP1 UCHL1 WIF1 ZWILCH
